# EMF-sumo1-7

Organism: Homo sapiens
Source: Enrichr library LINCS L1000 Chem Pert Consensus Sigs
Set type: genes differentially expressed after treatment with a drug or compound
Resource: https://maayanlab.cloud/sigcom-lincs/#/Download

Up-regulated or higher (248):
ITGA3, ACSL5, NTRK2, TF, TNFSF10, AZGP1, IL17RB, INAVA, PECR, ZNF512B, FABP7, KCND3, MMP9, IL27RA, RETREG1, EML3, CCL19, SLC5A6, OAS3, MREG, CRK, CPE, NFKB1, SMAD1, CCRL2,
NCKAP1L, IKZF1, ABCC3, GFPT2, DKC1, TNC, ATP9A, PMP2, PRSS8, VEGFA, PRMT1, RAD23B, TAGLN2, IGFBP6, DCLK1, ZNF544, SORBS3, ERGIC3, IGFBP5, DLK1, MRTFB, FOXF1, STEAP3, PSMD10, GAP43,
EIF5A, RBM34, SFTPD, VWA5A, DNAJA3, FDX1, CXADR, GGA1, HPGD, NKX2-1, UBE2C, GLTP, S100A10, PIP4K2B, BCL2A1, PHKA1, TIMM8B, SLPI, PBX3, ST14, LIF, LTF, VDAC1, HLA-B, THY1,
ABR, TNS3, CHI3L2, ANXA6, PLPP2, TNFRSF11B, PLA2G2A, COL7A1, OGDH, TP53, PERP, PLD3, ZNF91, CORO1A, PRR7, YME1L1, WWC1, ZNF586, PWP1, SNX7, MAPRE1, AMIGO2, LYPD3, PDE8B, CHMP4A,
AKR1B10, CXCL13, CCR1, CHPT1, SASH3, ITIH5, TLR2, EMP3, KRT19, C3, FAR2, FADD, FLNA, PYGB, TLR4, RFTN1, ABLIM1, CD37, SLCO4A1, LGALS3, MKNK1, CHST2, SPARCL1, TCF7, COL6A1,
PTX3, PLAC8, MXRA5, COL3A1, IL33, CD53, CYB561, TNPO2, GANAB, RAD23A, CSGALNACT1, EIF2S3, SLC2A5, SRSF1, SCAND1, P2RY14, AMPD3, DNMT1, FCGBP, SPIB, UST, MEF2C, EIF2S2, POSTN, CD9,
KRT17, ADAMDEC1, ALOX15B, OXTR, GSTZ1, IGSF3, SFTPB, SERPINB5, DNM1L, BASP1, CYBB, ACTN1, SDC4, NEBL, S100A14, TNIK, MALL, SPINK5, LMO4, SLC39A14, KRT7, ALDH3A2, COL9A3, TRIM14, CA2,
CRIP1, NELL2, POLR1C, SCG2, SELENOP, ADORA2B, RHOF, DRAM1, RPS6KA1, PACSIN2, SOX9, APLP2, TLE5, LMO3, RALGDS, LAMB3, NR2F6, ID1, MARCKS, RNASET2, ARF3, ITM2C, CD52, ASCL1, SERPINA1,
CDH6, CCL20, PPP2R2B, CA12, TMED9, AKAP1, TG, SPINT2, SEMA5A, NR1H3, TMEM259, HLF, RAB25, RPN2, CP, PKIA, TMEM100, RELB, BCAP31, SPTSSA, OAS1, PPFIBP2, GSPT2, BMP2, OLFM1,
S100A7, TUBA1A, CADM1, SLC1A1, COL1A2, LAPTM5, GBP2, DRC9, EEIG1, RASSF2, CDH1, LRRN3, CNR1, CXCL14, SCD5, COL6A3, TIMP4, CPM, TMEM45A, RGS17, CLU, HOPX, TSPAN8

Down-regulated or lower (245):
REG3A SUGCT CXCL8 TGFBR2 NR4A2 ESM1 CYP4A11 BAG3 FTH1 TAC1 NAA40 SARAF NPTX2 EMX2 PRF1 IFRD1 VAMP5 SLCO1B3 KCTD12 YTHDF3 C1GALT1 INPP5F PABPC4 SOX17 SLC12A1
SSPN SELE CCN5 MME LAMB1 EOGT GC RNF11 PSME4 DNAJC6 MFAP2 AREG PPP1R15A IFITM2 TSC22D2 WIPI1 UVRAG CDC20 MAP4K3 CAVIN3 OSR2 CH25H MAGEA4 PPM1B DACH1
PDGFD SGCD CALB1 ISYNA1 EGF STEAP1B HOXC6 LMCD1 RHOB DNAJB4 REG1B FMO1 AKR7A2 RPS6KA2 CTSW HSPA6 MOK PIK3C2A SLC3A1 FXYD2 MAFB PAGE4 MICU2 PTGIS PROCR
HTR2B MYO1D TGFBI LTBP2 CDC45 CDC42EP3 FAM171A1 IGLL1 AMOTL2 THSD7A TEK CD93 MPDZ HMGCS1 TMEM47 LACTB2 MEIS2 GAA PDZK1 ZNF423 ALDH1A1 FBXO11 DHTKD1 SQSTM1 RNF115
CYB5R1 TCN1 CCN2 FAM107A FOXO3 WT1 LEPR KLHL21 FZD6 PTGER4 SLC19A2 PRR5L RAP2A NOTCH1 BAG2 SNAPC1 PLK2 SLC25A46 WASF1 TOB1 PCK1 SMAD5 AEBP1 ENPP2 CTSZ
SLC30A1 GSTA1 PRP4K YPEL5 GLS GALC GAS1 HOXB2 SIK1 PLA1A GADD45B SMURF2 DCXR HMOX1 SPINK4 CEBPZ ARHGAP5 RAB2A ALDH1A3 AGTR1 GSTM3 PDLIM5 MICB DUSP10 THBS1
JMJD6 GNAQ RGCC DYRK3 DAPK1 LCN2 TRAF5 AOX1 BBX ANTXR1 APOD MDFIC DDIT4 SOHLH2 NR1D2 LEF1 PLN ARID4B CUX1 PPP2R3A TTC39A GMPR BAZ2B CD46 ATP6V0B
SFRP4 TYROBP IER5 IDO1 SCAF4 AKR7A3 COMP PNMA8A PPFIBP1 RAB11FIP1 LAMP5 IFI27 POLR2L TEAD1 FAP PIR SRGN DNAJB1 INHBA CLEC11A LAMP2 SELENBP1 EFEMP1 TIMP3 GPR137B
SNAI2 MYO1B TNFSF4 COL11A1 ST18 NR4A1 MAN2A1 REG1A KDR KLHL24 EIF3F ITGA4 HOXB7 OLFM4 UBE2B VTCN1 ZBTB18 ANO1 MFAP5 TCF21 JCAD ANPEP ETNK1 SLC12A2 MAGEA1
PCNX4 GDF15 MYCL QPCT HSPA2 ADAM10 FGFR3 FNBP1L TOB2 STEAP1 FAM117A CHD1 LGR4 GAMT CD200 ZBTB20 ARPP19 ALDOB CRIM1 HOXB6
